Organism: Homo sapiens
Source: Enrichr library LINCS L1000 Chem Pert
Set type: genes differentially expressed after treatment with a drug or compound
Resource: https://clue.io/

Up-regulated or higher (59):
- AASS (aminoadipate-semialdehyde synthase)
- ABCA4 (ATP binding cassette subfamily A member 4)
- ACVR1 (activin A receptor type 1)
- ADCY2 (adenylate cyclase 2)
- ADH5 (alcohol dehydrogenase 5 (class III), chi polypeptide)
- AP3D1 (adaptor related protein complex 3 subunit delta 1)
- APBA1 (amyloid beta precursor protein binding family A member 1)
- APC (APC regulator of Wnt signaling pathway)
- APC2 (APC regulator of Wnt signaling pathway 2)
- APOE (apolipoprotein E)
- ARHGAP22 (Rho GTPase activating protein 22)
- ARHGAP35 (Rho GTPase activating protein 35)
- BIRC2 (baculoviral IAP repeat containing 2)
- BRAP (BRCA1 associated protein)
- C11orf71 (chromosome 11 open reading frame 71)
- C19orf53 (chromosome 19 open reading frame 53)
- CARMIL1 (capping protein regulator and myosin 1 linker 1)
- CASC3 (CASC3 exon junction complex subunit)
- CASP10 (caspase 10)
- CD3E (CD3 epsilon subunit of T-cell receptor complex)
- CD44 (CD44 molecule (IN blood group))
- CDC42EP1 (CDC42 effector protein 1)
- CDH6 (cadherin 6)
- CEP76 (centrosomal protein 76)
- CLCNKB (chloride voltage-gated channel Kb)
- COLGALT2 (collagen beta(1-O)galactosyltransferase 2)
- CPD (carboxypeptidase D)
- DCK (deoxycytidine kinase)
- DLGAP4 (DLG associated protein 4)
- DNAH3 (dynein axonemal heavy chain 3)
- EIF3M (eukaryotic translation initiation factor 3 subunit M)
- EPS8L2 (EPS8 signaling adaptor L2)
- ERAL1 (Era like 12S mitochondrial rRNA chaperone 1)
- FAIM (Fas apoptotic inhibitory molecule)
- FBXL12 (F-box and leucine rich repeat protein 12)
- FBXL6 (F-box and leucine rich repeat protein 6)
- FLJ42627 (uncharacterized LOC645644)
- GHR (growth hormone receptor)
- GRN (granulin precursor)
- GTF2H3 (general transcription factor IIH subunit 3)
- HCG4B (HLA complex group 4B)
- HEMK1 (HemK methyltransferase 1, mitochondrial release factors N(5)-glutamine)
- IFT122 (intraflagellar transport 122)
- JPT2 (Jupiter microtubule associated homolog 2)
- NKAPD1 (NKAP domain containing 1)
- NRG1 (neuregulin 1)
- PAX4 (paired box 4)
- PLCE1 (phospholipase C epsilon 1)
- PPIL2 (peptidylprolyl isomerase like 2)
- PRCP (prolylcarboxypeptidase)
- PSMA7 (proteasome 20S subunit alpha 7)
- RFX5 (regulatory factor X5)
- STAT3 (signal transducer and activator of transcription 3)
- STIMATE (STIM activating enhancer)
- TANK (TRAF family member associated NFKB activator)
- TCP11L1 (t-complex 11 like 1)
- TLCD3A (TLC domain containing 3A)
- ZC3H7B (zinc finger CCCH-type containing 7B)
- ZWINT (ZW10 interacting kinetochore protein)

Down-regulated or lower (23):
- NPEPL1 (aminopeptidase like 1)
- MELK (maternal embryonic leucine zipper kinase)
- APAF1 (apoptotic peptidase activating factor 1)
- RPN1 (ribophorin I)
- PLXNA1 (plexin A1)
- CHRNA5 (cholinergic receptor nicotinic alpha 5 subunit)
- IFNA2 (interferon alpha 2)
- ATP5MJ (ATP synthase membrane subunit j)
- TFDP1 (transcription factor Dp-1)
- YRDC (yrdC N6-threonylcarbamoyltransferase domain containing)
- DAXX (death domain associated protein)
- OXCT1 (3-oxoacid CoA-transferase 1)
- WSB2 (WD repeat and SOCS box containing 2)
- TAPBPL (TAP binding protein like)
- ERAP1 (endoplasmic reticulum aminopeptidase 1)
- WNT7A (Wnt family member 7A)
- MYL9 (myosin light chain 9)
- DUSP7 (dual specificity phosphatase 7)
- RPL18 (ribosomal protein L18)
- REEP4 (receptor accessory protein 4)
- HSPH1 (heat shock protein family H (Hsp110) member 1)
- PRUNE1 (prune exopolyphosphatase 1)
- CPNE6 (copine 6)

Gene set: CPC012 MCF7 6H-BRD-A51777634-10.0
